# Artesunate_SNU-423

Organism: Homo sapiens
Source: Harmonizome dataset Tahoe Therapeutics Tahoe 100M Perturbation Atlas
Set type: drug perturbation
Association: gene-drug perturbation associations by differential expression of gene following drug perturbation
Measurement: gene expression by RNA-seq

Artesunate perturbation in SNU-423 cell line (Tahoe Therapeutics)

Increased expression (100):
LDHA MYH9 IGFN1 VEGFA COL6A3 APLP2 FLNA EEF2 HDAC9 RPL3 SERPINE1 MSN VCL SOD2 CANX PPP1R15A RPS4X ABL2 CEP250 PLIN2 MCL1 NEDD4L ACTN1 GLIS3 FLNB
NABP1 PHLDA1 BRD2 DCBLD2 RND3 HIVEP2 IQCJ-SCHIP1 AKAP12 RPL18A INTS6 ZSWIM6 ATXN1 SPTBN1 ZMIZ1 COL5A1 ETS1 HMGA2 ANKRD1 RAB7A MLPH PPP1R18 EIF4H APP SRRM2 PDLIM5
DSCAM TUT7 ITGA5 HNRNPA1 SPTAN1 C3 ITGA3 LAMC1 CPNE1 COL6A1 LRRFIP1 PCBP2 PPFIA4 PLEC YTHDC1 COL7A1 SDC4 RPL13A NCOR2 ADAMTS14 TBC1D8 RALY ERBIN COPA EGR1
AHNAK2 GTPBP2 NUMA1 SPRED2 TRIO JUN ADORA2B DDX41 SMAD3 TRIM55 TSPYL2 SET OPTN LASP1 UBASH3B SEPTIN9 KCNMA1 FLCN PRSS23 MACF1 SHB CRIM1 OGT TUFT1 GLIPR1

Decreased expression (100):
- VIM (vimentin)
- NAMPT (nicotinamide phosphoribosyltransferase)
- IER3 (immediate early response 3)
- GAPDH (glyceraldehyde-3-phosphate dehydrogenase)
- RPS6 (ribosomal protein S6)
- FN1 (fibronectin 1)
- ELL2 (elongation factor for RNA polymerase II 2)
- IFIT3 (interferon induced protein with tetratricopeptide repeats 3)
- HLA-B (major histocompatibility complex, class I, B)
- HIF1A (hypoxia inducible factor 1 subunit alpha)
- ZMYND8 (zinc finger MYND-type containing 8)
- TMSB10 (thymosin beta 10)
- PDE10A (phosphodiesterase 10A)
- PTMA (prothymosin alpha)
- TPT1 (tumor protein, translationally-controlled 1)
- B2M (beta-2-microglobulin)
- FRMD4A (FERM domain containing 4A)
- SCD (stearoyl-CoA desaturase)
- FTL (ferritin light chain)
- RPS8 (ribosomal protein S8)
- ZNF292 (zinc finger protein 292)
- RPS24 (ribosomal protein S24)
- HSPA5 (heat shock protein family A (Hsp70) member 5)
- CADM1 (cell adhesion molecule 1)
- FNDC3B (fibronectin type III domain containing 3B)
- BTG1 (BTG anti-proliferation factor 1)
- RAI14 (retinoic acid induced 14)
- HSP90B1 (heat shock protein 90 beta family member 1)
- RPL36A (ribosomal protein L36a)
- DLG1 (discs large MAGUK scaffold protein 1)
- STAT1 (signal transducer and activator of transcription 1)
- RPLP2 (ribosomal protein lateral stalk subunit P2)
- MARCKS (myristoylated alanine rich protein kinase C substrate)
- MT2A (metallothionein 2A)
- SPARC (secreted protein acidic and cysteine rich)
- CD44 (CD44 molecule (IN blood group))
- YWHAZ (tyrosine 3-monooxygenase/tryptophan 5-monooxygenase activation protein zeta)
- PNRC1 (proline rich nuclear receptor coactivator 1)
- PGK1 (phosphoglycerate kinase 1)
- RPL26 (ribosomal protein L26)
- UGCG (UDP-glucose ceramide glucosyltransferase)
- TMSB4X (thymosin beta 4 X-linked)
- RPS23 (ribosomal protein S23)
- IGFBP3 (insulin like growth factor binding protein 3)
- SLC38A1 (solute carrier family 38 member 1)
- ITGB1 (integrin subunit beta 1)
- RPS2 (ribosomal protein S2)
- CDCP1 (CUB domain containing protein 1)
- RPLP1 (ribosomal protein lateral stalk subunit P1)
- RPS12 (ribosomal protein S12)
- RPL32 (ribosomal protein L32)
- ATRX (ATRX chromatin remodeler)
- ATP13A3 (ATPase 13A3)
- TKT (transketolase)
- RPL23 (ribosomal protein L23)
- LAMP2 (lysosome associated membrane protein 2)
- CASK (calcium/calmodulin dependent serine protein kinase)
- TANC2 (tetratricopeptide repeat, ankyrin repeat and coiled-coil containing 2)
- NPM1 (nucleophosmin 1)
- NUCKS1 (nuclear casein kinase and cyclin dependent kinase substrate 1)
- RPL12 (ribosomal protein L12)
- LCORL (ligand dependent nuclear receptor corepressor like)
- ABCA1 (ATP binding cassette subfamily A member 1)
- IL1RAPL1 (interleukin 1 receptor accessory protein like 1)
- LOC112694756 (uncharaterized LOC112694756)
- PAPPA (pappalysin 1)
- KPNB1 (karyopherin subunit beta 1)
- IFIT2 (interferon induced protein with tetratricopeptide repeats 2)
- RPL37A (ribosomal protein L37a)
- RPS25 (ribosomal protein S25)
- NAP1L1 (nucleosome assembly protein 1 like 1)
- SRGN (serglycin)
- PTPRK (protein tyrosine phosphatase receptor type K)
- ACTG1 (actin gamma 1)
- SPAG9 (sperm associated antigen 9)
- NPEPPS (aminopeptidase puromycin sensitive)
- TOP2A (DNA topoisomerase II alpha)
- ANLN (anillin, actin binding protein)
- RPS3 (ribosomal protein S3)
- RPL38 (ribosomal protein L38)
- IFI16 (interferon gamma inducible protein 16)
- FRMD5 (FERM domain containing 5)
- ARL6IP1 (ARL6 interacting reticulophagy regulator 1)
- RPL35 (ribosomal protein L35)
- MXI1 (MAX interactor 1, dimerization protein)
- RPLP0 (ribosomal protein lateral stalk subunit P0)
- RPS13 (ribosomal protein S13)
- WSB1 (WD repeat and SOCS box containing 1)
- RPL36 (ribosomal protein L36)
- SBF2 (SET binding factor 2)
- PARP14 (poly(ADP-ribose) polymerase family member 14)
- IRF2BP2 (interferon regulatory factor 2 binding protein 2)
- NAV2 (neuron navigator 2)
- RPL27A (ribosomal protein L27a)
- STC1 (stanniocalcin 1)
- EDIL3 (EGF like and discoidin domains 3)
- KMT2E (lysine methyltransferase 2E (inactive))
- CLTC (clathrin heavy chain)
- RPL5 (ribosomal protein L5)
- NT5C2 (5'-nucleotidase, cytosolic II)
